Set: Survey Imprinted Trophoblast Stem GSE63968 1
Species: Mus musculus
Database: Enrichr library RNAseq Automatic GEO Signatures Mouse
Study: GSE63968
Set type: genes differentially expressed between conditions of a GEO RNA-seq study

Up-regulated or higher (250):
Pwwp4c Ttll6 Igdcc3 Xlr5e-ps Cd59b Gc Pdpn Hoxc11 Aga Cpped1 Ccr5 Steap3 Slc38a8 Sycp1 Hoxc6 Hoxa11 Ocln Lepr Dlk1 Arhgef19 Dppa1 Alcam F8 Ssxb1 Dmrtc1c2
Btn1a1 Ammecr1 Gm28439 Gm4076 Xlr3d-ps Pcdhga2 Dtx4 Pcdhgb2 Dlx2 Marveld3 Ift70a1 Cblif Stmn1 Hoxd9 Caps2 Prdm5 G6pd2 Klhl23 Nefm Klhl13 Gpc3 Kng2 Prr23a3 Ubl4b Galntl6
Pigz Gm11408 Thbs4 Hoxc10 Acta2 Heph Gm10156 Phka1 Grm8 H4c8 Gm9800 Gm7889 Rai2 Rbm3-ps Plp2rt Sulf1 Slc7a2 Bahcc1 Hoxc9 Tmtc3 Glipr1 AIM1 Fbln5 Fmnl2 Stk26
Coro2b Ano1 Sack1f Tmod2 Cd109 Gm3096 Prelp Gm13690 Hoxc8 Rhox4d Pcdhga3 Grip2 Zfyve9 Gm11407 Igsf9 Hoxc5 Pnck Hoxd13 Spmip6 Npr3 Capn6 Gm13340 Cldn3 Gm5552 Capzb
Gm3052 Slamf9 Gm5455 Mme Hoxd11 Tasor Pgk1-rs7 Tmcc2 Map3k15 Sod3 Adgrg2 Atg4a-ps Hoxb8 Gm2316 S100a10 Notum Vcan Rtl8b Cyp2c70 Zfp185 Fam236e Ankrd65 Gm6723 Gm13341 Pcolce2
Tmem120b Gm26587 Zdhhc15 Armcx4 Gm21769 Gldc Armcx2 Nkx2-3 Gm13034 Atxn7l1 Epm2aip1 Hoxa10 Loxl1 St8sia6 Gm11009 Slc39a8 Mpp7 H2ax Zfp182 Gm13339 Aqp1 Nefl Alx3 A930004D18Rik Slc2a3
Plpp3 Scrn1 Itpkb Gm28230 Csrp2 Hoxc12 Dsc3 mt-Nd3 Gm8806 Fbp2 Nwd2 Ceacam13 Slc6a15 Adk Dgkk Gm11410 Pycr2 Pak3 Sec61g-ps2 Tshz1 Ptms Tnfrsf13b Gm43841 Tmsb4x Pasd1
Gfra3 Atp2b3 Gm4322 Kcnk1 Bex2 Qng1 Ccdc89 Cth Npm2 Hoxd4 Fam120c Slc25a21 Wnt10a Cxcl10 AC182748.3 Gpr174 Loricrin Gm43743 Smarca5-ps Macc1 Sack1e Atxn7l3b Gm14852 Il6ra C1ql2
Catsperz Igf2 Ubqln2 Slc12a3 Armcx1 Zbtb48 Pwwp4-ps Gm28374 Fundc2 Ddit4l Nalcn Mthfd2l Smpdl3a Col11a2 BC035044 Gm19013 Tfap2e Apoo-ps Hoxa6 Lrp2 Tmem117 Hoxa9 Gm9294 Xpnpep2 Elavl2
Bex4 Gm20695 Rcn2 Gm9922 Dmrtc1a Sox14 Cenpe Gsta4 Cd24a Muc1 Rhox4c Gm12245 Wnt7a Tet1 Pcyt1b AU015836 Nlrp4f Hoxd10 Ubr3 Fermt1 Alpl Prkar2b Lpar6 Enox2 Syce1

Down-regulated or lower (250):
Sp140, Rtn4rl2, Acsl6, Mink1, Nrros, B3galt4, Slc50a1, Tcf7, Cnp, Rtl1, C1rb, Crlf3, Ldhc, Tacr2, Cd22, Xlr5a, Gm2539, Dvl2, Slc35d2, Xlr5b, Jup, Ddx25, Gstt3, Cd3d, Rpain,
Jmjd6, Ankfy1, Ppp1r9b, Dram1, Tmem59l, 1810030O07Rik, Gsdmd, Dhx8, Jmjd8, Mrpl10, Guca1a, Psmb8, Tnfrsf14, Tbx21, Smcr8, Sgsh, Hand1, Atp6v0e2, Zfp142, Apoo, Gm8731, Ctsa, Elf4, Dusp18, Il15ra,
Rhox4g, Samd14, Irx1, Tmem97, Capn11, Mcub, Cidea, Lrch2, Mypn, Dennd2d, Cog1, Fgf13, Raet1d, Ctso, Alkbh5, Ptrh2, Pde4a, Ggt7, Stard3, Acap1, Gm13493, Psmc3ip, Nherf1, mt-Co2, Efhb,
Fmr1nb, Fyb2, Bacc1, Cd68, Flt4, Cyp4f13, 2310033P09Rik, Tnfaip8l2, Cabcoco1, Pex12, Ets2, AC152063.15, Cep68, Lpar5, Gm2163, Atp6-ps, Gm10163, Gemin5, Praf2, Acbd4, Cxadr, Pwwp4b, Osgin1, Cd300c2, Sp140l1,
Creb3l3, Rnf185, Hey1, Pigw, Oas3, Pwwp4a, Ggt6, Ttyh2, Kif19a, Lasp1, Ern1, Ube2o, Dhrs13, AC133103.1, Nploc4, RP23-114A6.7, Tubg1, Catsperd, Pcdh12, Slc15a3, Tex14, Casc3, Slc12a7, Gm5537, Bphl,
Tfr2, Ftsj3, Tnip1, Selenbp1, Akap10, Procr, Zkscan6, Ogdh, Tap2, Ndrg2, Slc4a5, H2-T10, Fam222b, Hap1, Rpl23a-ps3, Abtb2, Ctns, Eras, Slc67a2, Crip1, Emc6, Fkbp11, Gaa, C1qbp, Cd300a,
Cisd3, Mrpl55, Zfp454, Scarf1, RP23-296K6.1, Npcd, Rab37, Mif4gd, Baiap3, G6pc3, Gramd1b, Drp2, Rundc1, Tifa, Stk10, Bcl6b, Phf19, Dhrs7b, Catsperg1, Tbkbp1, Pctp, Strada, mt-Co1, Arpin, Aldoc,
Smim33, Slc36a1, Stat5a, Tsr1, Mpp2, Urgcp, Derl2, Gramd2a, Ctc1, Apol7a, Mpg, Mrpl38, Gabrd, Cluh, Osbpl7, Prtn3, Utp18, Ccdc137, Wipf2, BC030867, Fxr2, Tbcd, Plekhh3, Tro, Sema6b,
Zfp473, Phykpl, Fignl1, Rnf213, Htatip2, Zfp819, Snap47, Llgl1, Ntn1, Tdrd12, Col6a2, Vegfa, Smg8, Smim10l2a, Top3a, H2-M3, Slc22a14, Srp68, Tlcd1, Bhlha15, Ghdc, Irx3, Mgat4b, Smarce1-ps1, Cnot8,
Eif4a-ps4, Ubash3b, Plp2, Irf2, Slc39a2, P4ha2, P2rx5, Arhgap45, Mid1-ps1, Il2rg, Gm5931, Wdr81, Rcn3, Gm29216, Pgk1, Gas7, Dlg4, Mfap3, Rara, RP23-179K7.3, Slc16a5, Med1, Asgr1, Cd74, Grb2
